Retinal Ganglion J-Rgc Tbr1 GSE108789 1
Mus musculus, Enrichr library RNAseq Automatic GEO Signatures Mouse

Study: GSE108789
Set type: genes differentially expressed between conditions of a GEO RNA-seq study

Up-regulated or higher (249):
Shisal1, Serpine2, Trim23, Eml5, Pclo, Fam43a, Plcb4, Lhfpl2, Gm13622, Gpank1, Scn1a, Mamld1, Ube2g1, Vwc2, Ptprt, Phf24, Tmem263, Tmem161b, Tm7sf3, Bdp1, Srrm4, Lrch2, Aldh1a7, Rflnb, Ndufa9,
Adk, Kcna1, Glra3, Pitpnm3, Kras, Cadm1, Gpm6b, Ogfrl1, Gabra2, Slc38a2, Plcb3, Sema6d, Hyi, Plxna2, Asb3, Gm11149, Mgll, Rps2-ps9, Slc7a7, Atg4c, Med18, Pnpo, Mtch2, Clu, Rps11-ps2,
Gabra3, Srl, Ptn, Hif1a, Coro6, Pnp, Thsd7b, Crebzf, Col11a1, Srsf2, Itpripl1, Slc2a1, Cntn5, Gm6969, Bhmt2, Arl4a, Meiosin, Stk25, Dab1, B3gat2, Mycl, Chst2, Lifr, Plcg2, Ednra,
Tomm20, Pot1a, Sh3d19, Slc6a11, Chd8, Lypd6b, Atxn1, Dnah8, Gucy1a1, Ankrd28, Tmem70, Nrgn, Camk2a, Scn9a, Rab37, Mga, Npsr1, Gm3096, Syndig1l, Krit1, Amotl1, Tmem109, Tmem165, Ide, Prss32,
2510009E07Rik, Gm13213, Tacr1, Fastkd1, Rprm, Akap13, Arhgap20, Rdm1, Fgf12, Man1b1, Gmfb, Dpf3, Bak1, Cdh13, Rpl28-ps3, Coch, Nefm, Tpm3-rs7, Cfap44, Anxa2, Lypd6, Cks1b, Fabp5, Kcns1, Cd320,
Zfp593os, Ehbp1l1, Mdga2, Pnma1, Aplp2, Ncbp1, Alkal2, Kirrel3, Gm13627, Kpna2, Lsm14a, Pla2g7, Zfp322a, Slc35f1, Calb1, Pycr1, Rgs16, Pcdhga9, Grb14, Nectin3, Eno1, Cdkl4, mt-Nd2, Slc6a1, Tagln2,
Evc2, Plekhs1, Septin4, Nup35, Rcor2, Zmym6, Mettl17, Pitpnc1, Cacng2, Cnrip1, Ankib1, Vwa1, Pou3f2, 1110059E24Rik, Rd3l, Gas6, Txnl4a, Syn3, Vsig10l, Pcdhac2, Pakap, Cbx7, Id4, Mettl23, Irx5,
Med24, Cfl2, Krt12, Kcnip1, Atp11a, Mtpn, Zfp882, Dbpht2, mt-Nd1, C1qtnf12, Acadl, S100a1, Tram2, Nefl, Cyp39a1, Dcc, Col19a1, Nrp2, Mxra7, Gria1, Bend4, Dixdc1, Klf11, Nox4, Nrn1,
Slit3, Adamts5, Cotl1, Rap2a, Draxin, Zfp503, Ripor2, Gprc5b, Zfp385b, Cpt1a, Spata21, Tmem260, Coro2b, Gm28438, Ngb, Dpy19l1, Dkk3, Klhl5, Alg6, Kcnc2, Golm2, Pls3, Mapk1ip1l, Cdkn1a, Cda,
Rap1b, Crh, Spmap2l, Zbtb33, Atp1a1, Fam81a, Adam22, Adgra1, P3h2, Kctd16, Slc25a12, Amer2, Tcerg1l, Pias1, Uros, Ccar2, Itgb4, Prdm15, Zfp644, Ppp4r1l-ps, Lrrc45, Sv2b, Micall2, Hpcal1

Down-regulated or lower (250):
5830417I10Rik, Actr3-ps, Adamts16, Adra1d, Ahr, Ap2a2, Arln, Atp6ap1l, Atp8b3, B3galt2, Bcas3, Blmh, Bmp1, Calb2, Carmil1, Ccdc89, Cd3d, Cd59a, Cdc25a, Cdh4, Cdh6, Cdh8, Cfap410, Cfap54, Chst11,
Coa8, Cort, Creb3l1, Csmd1, Cwc22, Cwc22rt1, Cwc22rt2, Cwc22rt4, Cwc22rt5, Cwc22rt6, Cwc22rt7, Decr2, Dap3, Drc5, Dse, Dusp23, Dydc2, Ecel1, Edem2, Eno1b, Enpp5, Hlf, Ephb6, Erdr1x, Esr1,
Fam216a, Fbxl2, Fermt3, Flrt2, Gabrg3, Gabrr1, Gfer, Ggct, Ghitm, Gm10182, Gm10263, Gm1043, Gm11222, Gm11868, Gm12892, Gm15666, Gm17936, Gm20518, Gm2474, Gm3375, GM38400, GM42742, Gm4353, Gm4735, Gm5828,
Gm5855, Gm5898, Gm5909, Gm6166, Gm6594, Gm7125, Gm7535, Gm7658, Gm7694, Gm7785, Gng4, Golga7b, Gpi-ps, Gpr37, Gprin2, Gps1, Gpx3, Grik3, H2-D1, H2-DMb1, H2-DMb2, H2-K1, H2-K2, H2-Q5, H2-T27,
Habp4, Hdac1-ps, Hdac11, Hdac9, Hmgcr, Hnrnph3, Hspa1b, Hspe1-ps6, Hyal3, Il12a, Il12rb1, IL1F9, Ism1, Jam2, Kcnb2, Kcnn1, Kif20a, Kpna2rt, Lama3, Lin37, Lin7a, Lin7b, Lipt2, Lmo4, Lrrn1,
Lrrn3, Lysmd1, Magel2, Magi1, Map6d1, Masp1, Mgat5b, Mid1-ps1, Mid1ip1, Mkx, Mt3, Mtrfr, Myh6, Myh7, Myo5b, Ndufa12-ps, Necab2, Nek9, Net1, Neto2, Ngdn, Ngef, Nmt2, Npnt, Nrbp1,
Nrp1, Ntmt1, Nxph1, Oas3, Ostf1, Oxct1, Parp2, Pcdh19, Pcdhga8, Pex2, Pigz, Plpp4, Pnck, Polrmt, Pomt1, Pou4f2, Ppihl, Prickle3, Cap1, Ptp4a2, Ptprj, Pmp22, Pxylp1, Pyroxd1, Rab3ip,
Ralyl, Rars1, Rbfox1, Rcan2, Rftn1, Rgl1, Rgs4, Riox2, Rnd3, Rnf113a1, Rnf5, Rora, RP23-179K7.3, Rps2-ps13, Rxylt1, Sarm1, Satb2, Sema4b, Sfrp2, Sgcd, Sgsm3, Sil1, Slc10a7, Slc12a5, Slc37a1,
Slc6a19, Slc7a4, Slc8a1, Slfn5, Slit2, Slitrk6, Smarca2, Socs2, Sorcs3, Spag6l, Sparcl1, Spsb4, Sstr1, Stard10, Stxbp4, Syngr2, Tafa4, Tbcb, Tdg-ps, Tdg-ps2, Tex15, Tgm5, Thy1, Tmeff2, Tmem151b,
Tmem176b, Tmem181c-ps, Tmem203, Tmem229a, TMEM28, Tmem51, Tmem87b, Tnfrsf11a, Tpbg, Tpm3, Tram1l1, Trim13, Ttc5, Ttll2, Tubb2a, Upk1a, Vav3, Wdfy1, Zc3h11d, Zcchc17, Zfp423, Zfp521, Zfp57, Zfp952, Zmat4
